# GSE216043 11 V 4 CISPLATIN HUMAN

Organism: Homo sapiens
Source: Enrichr library RummaGEO DrugPerturbations 2025
Set type: genes differentially expressed after treatment with a drug or compound
Resource: https://rummageo.com/

Up-regulated or higher (836):
A4GALT, AAK1, ABCA1, ABCG2, ABL2, ACLY, ACTA2, ACTR1A, ADAMTS1, ADAMTS8, ADARB1, ADD3, ADGRE5, ADM, AHCTF1, AKAP17A, AKT1, ALDH7A1, ALPG, ALPP, AMER2, AMOTL1, AMOTL2, ANK1, ANKRD33B,
ANKS1B, ANO4, ANO9, ANXA1, ANXA2, ANXA4, APLP2, APOBEC3C, APOD, AREG, ARF3, ARHGAP1, ARHGAP10, ARHGAP11B, ARHGAP23, ARHGAP42, ARHGEF19, ARHGEF26, ARHGEF5, ARL4C, ARL6IP1, ARLN, ARMCX3, ARPC1B, ARPC2,
ASCC2, ASF1B, ASGR1, ASPG, ATG16L1, ATG4A, ATP10D, ATP12A, ATP1A4, ATP2B4, ATP6V0A4, AURKA, AXL, B3GAT3, B3GNT7, BAALC, BAG3, BAMBI, BASP1, BAZ1A, BBS9, BCAR3, BCL6, BHLHE40, BTG2,
BTG4, C11orf96, C9orf85, CACNA1S, CACNA2D1, CADM1, CALB2, CALD1, CALM1, CAMK2D, CAMSAP2, CAPRIN2, CASP10, CASTOR2, CAV1, CAV2, CCDC92, CCL25, CCN5, CCNB1, CCNB3, CCND1, CD177, CD24, CD44,
CD52, CD81, CDC25A, CDC42BPG, CDCP1, CDH2, CDIP1, CDK1, CDSN, CDX2, CELF2, CENPW, CEP85L, CERS6, CFAP144, CHRDL1, CKAP4, CKB, CLCA2, CLDN1, CLDN10, CLDN4, CLRN1, CMBL, CMTM3,
COBL, COL17A1, COL1A1, COL1A2, COL4A1, COL4A5, COL5A1, COL6A1, COL7A1, COL9A2, CORIN, CPE, CPEB4, CPXM2, CREB5, CRELD2, CRIM1, CRMP1, CROT, CRYBA1, CRYGB, CSF1, CSH1, CSMD3, CSNK1D,
CSNK1G1, CSNK2B, CSRNP2, CTNND1, CTNS, CTSB, CTSV, CXCL14, CXorf49B, CXXC1, CYP1B1, CYP21A2, CYP2B6, CYP4X1, CYRIA, DAB2, DAPK1, DBN1, DCDC1, DCTN5, DDB2, DDX24, DEPP1, DGKA, DIAPH1,
DLGAP4, DLK1, DNAH8, DNAI3, DNAJA1, DNAJC24, DPEP1, DQX1, DRAM1, DRC9, DSE, DSG2, DSPP, DST, DTX4, DYNC1I2, DYNLL2, DYNLT4, E2F7, EDA2R, EFHB, EFNB1, EFS, EGFLAM, EGLN3,
EHD2, ELAPOR1, ELF3, ELL, ELOA, EMC1, EMC8, EMILIN2, ENC1, ENPP6, ENTPD2, EPAS1, EPHB6, EPPK1, EPS8L2, ERAP1, ERC2, ERRFI1, ESYT3, EYA2, EZR, F5, FABP3, FABP5, FAM107B,
FAM110A, FAM110B, FAM114A1, FAM229A, FASN, FBF1, FBLN5, FBN2, FBN3, FBXO6, FBXW7, FDXR, FETUB, FGF1, FGF13, FGF23, FICD, FKBP14, FLNC, FMOD, FMR1, FOSL1, FOSL2, FOXD1, FOXI3,
FOXP1, FRMD4A, FRMD6, FST, FSTL1, FTH1, FURIN, FZR1, G3BP2, GABRA2, GABRE, GADD45A, GALNT9, GALP, GAMT, GARIN1B, GAS7, GASK1A, GASK1B, GAST, GATA2, GATA3, GDAP1, GDF15, GEMIN5,
GFOD2, GGCX, GH2, GHR, GJB4, GLCCI1, GLDC, GLIPR1L1, GLIPR2, GLTP, GLUL, GNAI1, GNGT2, GON7, GOSR2, GPC4, GPR37L1, GPR78, GPRC5A, GRAMD2B, GREM2, GRM2, GSAP, GSN, GSTA2,
GTF2A2, GTF2E2, GTSE1, H3Y1, HAL, HELZ2, HES2, HHIPL2, HLA-DMA, HMOX2, HNMT, HOXC13, HOXC6, HR, HS3ST5, HSD17B3, HSDL2, HSPA1B, HSPA2, HSPA8, HSPB8, HSPH1, HUS1, ICA1L, ICOSLG,
ID1, ID2, ID3, IER2, IFIT3, IFNAR1, IFT122, IGF2, IGF2BP2, IGFBP4, IGFBP7, IGSF3, IKBIP, IL32, IL33, INA, INKA2, INPP5F, IPO13, IQCJ-SCHIP1, IRF2BP2, ISCU, ISG20, ITIH5, ITM2B,
JAK1, JCAD, JPT1, JPT2, JUN, KCNC4, KCND2, KCNH8, KCNK6, KCNN4, KCNQ2, KCTD10, KCTD14, KDM5B, KIAA0040, KIAA0408, KIAA0825, KIAA0930, KIAA1217, KIF21A, KITLG, KLF17, KLF6, KLHDC4, KLHL7,
KLK5, KPNA2, KRT15, KRT18, KRT19, KRT7, KRT8, KRT80, LAD1, LAMA4, LAMB1, LAMB3, LAMC3, LAYN, LDHA, LDLRAD2, LEPROT, LEUTX, LFNG, LHX1, LIF, LILRA2, LIMCH1, LIMK2, LITAF,
LMNA, LMOD1, LOC102724023, LRATD2, LRG1, LRRC8A, LY6K, LZTS2, MAFB, MAFF, MANF, MAP1B, MAP1LC3B, MAP4K4, MAPK13, MAPK8IP2, MAPKAPK2, MAST4, MAX, MBD3L3, MBNL3, MCAM, MCL1, MDM2, MDN1,
METRNL, MGAM, MGRN1, MICAL3, MICALL1, MICALL2, MICOS10, MIMS2, MLPH, MMP2, MOSPD1, MPC2, MRC1, MRGPRF, MRNIP, MRPS17, MSGN1, MSX2, MXRA5, MXRA8, MYBPHL, MYH9, MYL10, MYL6, MYL9,
MYLIP, MYO6, MYPN, NAA50, NACAD, NACC2, NADSYN1, NANOG, NANOS3, NAV2, NCS1, NDRG4, NECTIN4, NEDD4L, NEFH, NEFL, NEK6, NES, NEURL4, NEXN, NFATC1, NGFR, NHERF1, NHS, NHSL2,
NIPAL3, NKTR, NKX1-2, NLRP2, NMRAL1, NNMT, NODAL, NOP2, NOPCHAP1, NPC1L1, NPFFR2, NPPB, NPTX2, NR2F1, NRDE2, NREP, NRK, NRP2, NTF3, NTS, NUAK1, NUAK2, NUSAP1, OAT, ODR4,
OLFML2A, OR11G2, OR51L1, OSBPL3, OST4, OTP, OXSR1, P3H2, PAG1, PALLD, PARD6G, PARVG, PCDH17, PCDHA13, PCDHB12, PCDHGC4, PCTP, PDCD11, PDE4C, PDE6C, PDE6D, PDGFA, PDIA4, PDLIM7, PDPN,
PEG10, PERP, PFKP, PGA5, PGM2, PHLDA2, PICALM, PIK3R1, PIMREG, PLAT, PLEKHM2, PLK2, PLK3, PLOD2, PLS3, PLXNB2, PODXL, POLA2, POLGARF, POLR1G, POTEF, POU3F1, POU5F1, PPFIBP1, PPIF,
PPM1D, PPME1, PPP1R13L, PPP2R5B, PPP3CA, PPRC1, PPY, PRAG1, PRAP1, PRDX5, PRKCSH, PRKX, PROCR, PROM2, PRPF38B, PRPH2, PRR13, PRRG1, PRRG4, PRRX2, PRSS23, PSMF1, PSTPIP2, PTAFR, PTBP1,
PTDSS1, PTGES, PTGS2, PTH2R, PTPN14, PXDN, PYCARD, PYDC1, QDPR, QPRT, QRFPR, RAB15, RAB21, RAB31, RAB5B, RAB7B, RAET1G, RAI1, RAI14, RANGAP1, RAP2B, RASL11B, RASSF9, RBMS2, RBP1,
RBPJ, RBPMS2, RCL1, RCOR1, REPS1, RETSAT, RFNG, RFPL4B, RGCC, RGS16, RGS2, RGS5, RHOC, RIC8A, RIGI, RIN3, RIPOR2, RND3, RNF217, RORB, RRAD, RRM2, RRM2B, RRP1B, RSRP1,
RTL10, RTL9, RTN4, RUNX3, RYR2, S100A10, S100A11, S100A2, S100A3, S100A6, S1PR3, SAMD9, SC5D, SCARB1, SCG3, SCLY, SCN2A, SDC1, SDC2, SDC4, SEC31A, SEC61A1, SECTM1, SEMA3B, SEMG1,
SEPTIN7, SERPINB5, SERPINB9, SERPINE1, SERTAD1, SERTAD4, SEZ6L2, SFT2D2, SGCB, SGK1, SH3BP5, SIM1, SIN3B, SIRAL1, SLC12A2, SLC16A1, SLC16A3, SLC1A1, SLC25A17, SLC25A21, SLC2A1, SLC2A3, SLC34A2, SLC38A1, SLC39A4,
SLC44A2, SLC4A11, SLC52A1, SLC5A3, SLC6A17, SLC6A8, SLC9A5, SLCO2A1, SMAD3, SMAD5, SMARCA1, SMPD3, SNAP47, SNAPC4, SNN, SNRNP25, SOCS3, SOX15, SOX18, SOX4, SPARC, SPATS2, SPON2, SPPL2A, SPRING1,
SPSB1, SPTSSA, SRARP, SRP14, SSR1, SSR3, ST14, STAC, STK17A, STX6, SULF2, SULT6B1, SURF4, SVOP, SYNGR1, SYNPO, TAGLN2, TBC1D28, TBKBP1, TBX3, TBXT, TCEA3, TCF15, TEK, TEN1,
TENM4, TFAP2A, TFAP2C, TFEC, TFPI2, TFRC, TGM2, THBS1, TIMM8A, TIMP2, TIMP3, TJP1, TLE3, TLE4, TM4SF18, TM4SF19, TM7SF3, TMEM271, TMEM40, TMEM54, TMEM63B, TMEM79, TMPRSS13, TMSB10, TMTC3,
TNFAIP1, TNFAIP2, TNFRSF10A, TNFRSF21, TNFSF15, TNFSF9, TNN, TNNC1, TNNT2, TOB1, TOM1L2, TOX2, TP53I11, TP53I3, TP53RK, TPM1, TPM2, TPRX1, TPST2, TRAFD1, TRAK2, TRANK1, TREML1, TRIM22, TRIM43,
TRIM48, TRIM49B, TRIM49D2, TRIM64, TRIP10, TSC22D2, TSLIG2, TSPAN1, TSPAN18, TTC3, TUBA1A, TUBA1C, TUBB2A, TUBB3, TUBB6, UBAP2, UBAP2L, UCHL3, UFM1, UGCG, UGT2B17, UPP1, USP18, USP38, UTRN,
VCAN, VIM, VOPP1, VPS72, VRTN, WASL, WDR1, WDR77, WDR86, WFDC2, WFS1, WLS, WNT6, WSB1, XKR7, XPC, YKT6, YTHDF3, ZBED1, ZC3H12A, ZC3H12D, ZCCHC14, ZFHX3, ZFP36L2, ZMAT3,
ZNF207, ZNF208, ZNF488, ZNF512, ZNF526, ZNF561, ZNF578, ZNF695, ZNF750, ZNFX1, ZSWIM6

Down-regulated or lower (726):
ASF1A, LACTB2, VPS51, ZNF483, GNB1, LRRC58, YTHDC1, BRWD1, HMGN5, HPS1, VSIG10L2, ZSCAN10, ANAPC16, TIMM44, LGR4, HSD17B8, LARP7, PODXL2, SLC1A4, PTPMT1, SSB, WDHD1, CHEK1, RSAD1, REST,
GEMIN8, MAPT, PPP1R15B, ZNF449, RPL23, XRRA1, H3-3B, PPP1R1A, HMGB2, PQBP1, KCNE3, SSRP1, PIP4P1, SLC16A12, PDS5B, HNRNPC, HNRNPK, ZFP69B, GPT2, PRPF6, TMED1, PRKAR2A, PIGO, CHTOP, ASNS,
WBP4, BBS10, CCDC82, DNAJC18, REXO1, MAK16, HSD17B4, MAFG, METTL2B, RBBP4, SURF6, H4C15, LARP1, CRBN, ATP8A2, CCT4, H1-3, LNPK, RMDN1, PPCS, TTC32, FZD9, METTL21A, MEIOB, SPAG7,
ERP29, PPP2R2B, SLC7A11, WDR76, SLC43A1, ECPAS, GFPT1, TREH, H2AC19, AKNA, TARS2, NUCKS1, TRDN, KHDRBS1, NELFE, RPRM, ACSS3, PRELID2, NDUFA7, CFAP73, RAD51D, GSE1, INO80, MTHFD2, SMIM7,
NKAPD1, OARD1, SOX2, HMGXB4, CCDC12, YWHAZ, RASGEF1A, ASRGL1, MYRIP, MLLT10, GADD45GIP1, FLOT1, TUBE1, BPTF, CENPU, RADIL, GABRG1, PHACTR2, RBMX, VHL, PSMD12, HNRNPR, SOX12, YARS1, USP25,
GTF2H2, IKZF4, XPO1, HRC, UBTF, SEC63, FZD2, MRPS18B, NTAQ1, MNS1, NUF2, PRDM14, EIF3F, PSMC1, RBBP7, TADA2A, ELAVL4, SNRNP48, HSPBP1, EIF4A1, CHEK2, ACVR2B, H2AC25, XRCC6, USP7,
APPL1, PIGV, LARS1, DYRK1A, DEPDC4, C6orf120, CACNG7, DPPA4, ATP5MC2, ING3, FAM120AOS, DMXL1, PSMD1, MSL2, LSM4, MLLT6, HRK, GTF2H3, MRPL48, NR2C1, RFLNB, FGD4, CNIH4, B9D1, H2AC11,
OPRK1, GGNBP2, AP1S2, SOX21, NDE1, RABGAP1, L1TD1, THRAP3, PAIP1, ANKRD12, ZFYVE9, RCC1, BBIP1, RASSF4, HLCS, IRAK1BP1, NCAPH, CDKN1B, UBA2, SERBP1, TET3, H1-10, MORF4L1, IARS1, WWC2,
SNRPE, SLC7A1, IMPACT, SUB1, HNRNPM, STAG2, CEP120, PTPN12, LARP1B, ZRANB3, C21orf58, TTC39B, CUL4B, PRIM1, GRB10, MMP1, H2BC4, SPNS1, SAYSD1, CACFD1, CEP41, PHKG1, SHMT2, MND1, SMARCE1,
BCAT1, PLEKHA5, SNX17, SFRP1, SLC24A1, TERF1, C5orf47, SAMD1, BOD1, PDF, RHOT1, PTBP2, GATAD1, LRAT, NSUN4, SLC11A2, GK, SFRP2, IFRD1, CAAP1, SGSM3, SDF2L1, AMN1, GDAP1L1, DDIT4,
SPART, THUMPD2, CAMK2G, CIRBP, IREB2, HMBS, SESN2, OAZ1, LONRF1, PSMD7, MRPL9, FOXK2, RIMS3, HOOK1, SLC1A5, RBM23, PRICKLE1, SNX10, CTCF, SP8, C6orf89, CHMP2A, BKGD, NUP54, EBAG9,
PSMD14, CSNK1A1, HNRNPDL, IL17RD, GCLM, XRCC5, HIRIP3, ANKRD9, TEX19, ECI1, NIBAN1, ARFGEF2, VAPB, SLC5A2, C17orf58, TMTC4, SET, LRIF1, RBPMS, HNRNPA0, FIBIN, COX18, NACA, FYTTD1, KCMF1,
CTDSP2, ATPAF1, FGF19, TPRA1, HEMK1, AASDH, SMC1B, TUBB, SFPQ, DPH6, MPPE1, PPP2R3C, TCEA1, HDDC3, NFE2L1, ZNF814, GLB1L3, ZNF438, RAB39B, MRPL1, RHOF, INPP5K, VLDLR, SARS1, SREBF1,
RAD23A, MEST, TMEM9, PHLDB2, GARS1, RPS14, PARK7, MAL2, KIAA0319L, KANSL1, DGKE, PTPDC1, ATF5, TMEM161B, SLC37A4, EXOSC8, DOK1, PTP4A2, MCM6, DMAC1, RANGRF, CEBPB, MATR3, CLPP, GLI2,
MRPL30, GKAP1, DDIT3, NUDT3, CALCOCO2, NFE2L3, FAM76A, THRB, ALKBH7, COX7C, MESP1, MLEC, PSPC1, NASP, NUDT8, NUBP2, ANP32A, EIF2S3, RPL37, NPM1, TRIM56, CTDSPL2, PNPLA4, DIAPH2, C12orf76,
THAP3, NDUFS2, ZC2HC1A, INO80D, EIF2S2, AP2A1, KIF1A, WAC, FYN, TES, RPS8, TCHP, WARS1, LONP1, PWWP3A, AK7, HTATSF1, FBXO17, ALDH1L2, DNASE2, TVP23C-CDRT4, TIRAP, HNRNPA1, LPAR3, STRBP,
GRID1, PTCD1, MPP3, TXNRD3, TMX4, EIF1, TUFM, TIMP4, EWSR1, YWHAE, RPL31, MPP2, RTRAF, ACTR5, VAPA, RASSF8, COQ7, ACTR3B, APOB, GOLPH3L, CHRAC1, PCK2, DYRK4, STX2, NARS1,
NHEJ1, LNP1, HNRNPH3, CDT1, LIAS, RPL28, STC2, ILF3, ANP32E, TYSND1, TRIM14, TLK1, IARS2, HNRNPUL1, AGO2, SENP2, SNRPN, R3HDM2, RMND5B, CNIH1, DARS1, PIGP, SMIM19, SERPINA2, BRCA1,
NFYB, SLTM, SETD6, ATN1, RUMY3, DLGAP3, CPSF2, LIPT2, MTIF2, APRT, KAT14, PTPRN2, HSPA9, RPS20, TIGD5, TRMT1L, PTRHD1, G0S2, DDR2, H2AC4, NAP1L1, MARCKS, LMO4, TCFL5, WDR83,
BRD3OS, RBBP8, CAMLG, RNF187, SMC4, MVB12A, GEMIN7, SYN3, PDAP1, HLTF, TARS1, PSIP1, DNAJC16, H2AC20, FZD7, SLC44A4, TMEM120A, MRPL10, RPL7, ACTN3, DENR, CIITA, THEM4, MMAB, YIPF2,
AUTS2, OTX2, MRPL42, OXLD1, NLGN1, C16orf86, BRICD5, ZNF202, NONO, ERGIC1, FOXH1, LRRC37B, RAB3IP, RASA4B, ALPK2, DNAJC13, PLCH1, KPNB1, PSMC6, ZFP14, PIR, TTC17, PARP1, USP32, ETFA,
TCF7L1, PIGBOS1, CDH4, ZNF652, NEK8, GPR27, IDE, ATAD2, RAB10, PRXL2A, DUT, BARD1, GHITM, C17orf75, LPIN1, PSPH, NEUROG1, RPL17-C18orf32, TNRC6C, EIF3A, PSAT1, GLI1, PPP2CA, CMC1, TM9SF3,
MRPS18C, TSEN15, ZFX, EPRS1, TRIB3, TBCA, HBE1, ZMYND12, H2BC5, SLC2A14, H1-2, PTGES3, STX16, RAD50, SEPHS1, SYT6, CPSF4, TMEM170A, ZBED3, USP22, ZBED5, U2SURP, VEGFA, CCNI, SPCS2,
CDC27, DAZAP1, FAM216A, H2BC1, ADD2, ANKRD11, KIF15, CFDP1, NKX6-1, PNPLA7, MIEN1, NT5C, AGK, RINL, ANP32B, SHLD2, ATG10, CDCA7, RPL38, RFC4, SUDS3, SUMO2, MRPL13, TMEM101, CHAC1,
LEMD2, RNF7, RPL13A, CCNB1IP1, PRKCB, INHBE, BTF3L4, SAV1, ALG5, ETV1, SNRNP35, ACAP2, CHCHD5, MRPL15, NDUFB4, HNRNPD, OMD, VSIG2, ZNF33B, TINF2, SOCS4, WNT5B, MSH3, CEBPZ, WWTR1,
IL23A, SP4, LMCD1, CPT1A, TMEM18, HNRNPF, RPS6KA2, EIF4B, ARHGAP30, SMARCA2, GPRC5B, DEK, LENG1, GPR160, ANAPC1, RPL6, KCNK12, DPPA5, AARS1, CALB1, MSH6, RSL24D1, MCM5, NCAPD2, RAD21,
PHGDH, TRMT10A, KCNN2, SLC35A5, CBX4, CXXC5, RPL5, PHF3, TMEM98, STK40, EIF3E, MARS1, H1-0, XPOT, USP44, PNRC1, ARL6IP4, ZNF398, XXYLT1, TATDN1, ONECUT1, ARSL, MAP2K5, CENPS-CORT, CLMP,
ATAD5, RPL21, SAE1, ADCY5, MYO3A, CABP7, PCBP2, USP21, UNC93A, BLOC1S1, DCAF10, MAPKAPK3, MYO10, RPL15, LOXL1, EIF2A, SLC25A23, RPL41, PEX7, NECAB1, LRP8, PPP6R3, MLST8, CENPH, PSMC2,
MTRFR, MRPS31, TESMIN, SLC35H1, CTDNEP1, ACTR6, PIGT, SRSF10, YEATS4, RNF41, GAD2, PRPF40B, RPL22, DENND2A, DTD1, CARS1, RBL1, SLC38A1, ABCB4, IFT56, SRSF3, TIMELESS, HERPUD1, EXOSC6, RAB33B,
MAPK6

Study: GSE216043
